# CPC020 PC3 6H-chlorambucil-10.0

Organism: Homo sapiens
Source: Enrichr library LINCS L1000 Chem Pert
Set type: genes differentially expressed after treatment with a drug or compound
Resource: https://clue.io/

Up-regulated or higher (14):
PTMA, REEP4, ATN1, ANGEL2, COPS8, NABP1, IFT81, NPHP4, CLEC16A, IL27RA, TCP10L3, JUN, ADRA1A, IL16

Down-regulated or lower (10):
CCHCR1, SLC38A6, ODR4, FXR1, MTERF3, DAXX, DLGAP1, CCL19, SNAPC3, TFDP1
